NPY2R
Homo sapiens, Harmonizome dataset LINCS L1000 CMAP CRISPR Knockout Consensus Signatures

neuropeptide Y receptor Y2.  (NCBI Entrez Gene Database, 4887)

Link: https://ncbi.nlm.nih.gov/gene/4887
Set type: gene perturbation
Association: gene-gene associations by differential expression of gene A following perturbation of gene B
Measurement: gene expression by L1000 assay

Increased expression (250):
MAP7, PRR7, APLP2, RHOBTB3, CADM1, DACH1, ASCL1, NEAT1, LMO3, PCP4, NFATC3, TENT5A, CST1, CEACAM5, LRP4, RAD23B, NKX2-1, RB1, ABHD2, DPYSL3, ANGPT1, WIF1, AGR2, SFTPC, SFTPB,
ESRP1, ANOS1, MAOA, CXCL14, PBX3, PCSK1, PAK1, MAP3K5, DDR2, EPCAM, CCDC47, FAM120A, PCDH9, SCARB2, SCAMP1, RPS4Y1, EPHB2, EXPH5, NDFIP1, SPOCK1, WEE1, SFTPA2, SNTB1, ERAP2, HS2ST1,
AMACR, TJP2, TOX3, PDIA3, IL13RA2, HACD3, SERPINA1, MARCHF6, CLDN3, NAV2, CTSH, TMPRSS2, GNAS, SPINK2, NPTN, GOLPH3, CXADR, PNN, GLUL, PLEKHB1, RAB25, DMD, TBX3, RET, ACTG2,
ALCAM, SDC2, NID1, OSBPL10, NEDD9, REV3L, TCTA, SLC34A2, MBOAT7, MYH11, ATP8A1, MACF1, CHP1, SRSF1, GPR37, MCM2, SIDT2, CCP110, GPER1, CBX1, MX2, SOBP, KCTD14, FARP1, SLC39A6,
DDX11, PURA, COL4A5, GRHL2, EFR3A, NEBL, ZMYM2, FBP1, TUG1, GAB2, AHCYL1, UBR5, PTPRN2, CCN2, ACSL5, CHGB, HSP90B1, SLC27A2, TFF3, SYBU, DDX42, LPCAT1, ST13, RUNX1, LPP,
ALDH1A3, SCRIB, IPO7, TSHR, MGP, NPM1, TPD52L1, PAWR, GASK1B, CD302, CANX, ITGA6, ACTB, ST6GALNAC5, CD1E, NBPF10, CD163, CNR1, IL20RA, RBBP7, SNX1, FBXO21, PICALM, SFTPD, KLF3-AS1,
PGC, CHEK1, HSPA5, FNDC3B, CCNB1, TPD52, DHFR, PLXNA2, PPP3CA, HNRNPA3, DUOX2, GUSBP3, INSR, SELENOP, FOXA1, FAM169A, CSNK1E, COL9A3, CXCL3, ABAT, KCND3, CNTN1, DNAJA1, SPATA20, LEF1,
PRKAR1A, DAAM1, FNBP1L, RNF43, PACSIN3, PHACTR2, KIF14, ITPRID2, RNF128, HSD17B6, ST14, CTNNA1, WSB1, OXTR, CDC50A, BMP7, NARS2, TARS1, CCT8, ALDH3A2, MPPED2, RGS5, SORL1, AGPS, PAM,
ACOX2, CACNB2, ESR1, STX3, BEX1, DPP8, CCT5, GLUD2, NFIB, FKBP5, ATXN2, CRLF1, ELAPOR1, CD36, PLCB4, CCL14, RPS6KA3, DDX21, SETD5, ZNF91, GPC3, HSPA8, PCYOX1, PUM1, SEZ6L2,
DIO2, DUSP4, OGT, LAMP5, EIF2S3, CES1, CERS6, GPM6A, HS3ST1, GDF15, ST6GALNAC2, MMP12, BCLAF1, LIPG, CORO1C, TBC1D8, EIF5, APLP1, CHRNA3, DDX17, AKAP1, LAMP3, SAMD4A, TMED9, CAMK2B

Decreased expression (249):
CSTA S100A8 LTF S100A9 CXCL12 CST7 VCAM1 TMEM45A AKR1B10 PCNA DEFB1 FIS1 BIRC3 ADIRF SRGN PI3 KLRB1 XCL1 LSM5 S100A2 LY96 CRISP3 RGS1 IL1RN GZMK
NKG7 CTSK PEG10 ANPEP RELB CCL5 IL7R CA2 EVI2A S100A7 C1orf54 UCHL1 JCHAIN H2BC12 KRT14 PLAAT4 COX7A1 NIBAN1 ASNS FXYD5 SUPV3L1 SLPI MXRA7 GNG11 KMO
IL32 GNLY G0S2 CCL20 VTCN1 UGT2B28 MMP9 UAP1 TLCD3A KRT13 CCL4 STAT4 KRT17 H2AC6 THBD NR0B1 GZMA SAMSN1 CD8A CYP1B1 RPA3 CDCA4 PTGDS CA12 SERPINE2
CAV2 UROD KLRD1 WTAP KRT15 PPP1R16B C1S UPP1 COL6A2 H2BC5 KRT19 GZMH MYBL1 OPTN CAV1 CIB1 FGB EMP3 DEFA4 PPP2R3C ELANE H1-2 TRAPPC2L HBD RPS26
STK10 GUK1 CSF2RB ATP5MJ PLGRKT SLAMF7 ITM2C PTGES CREM FEZ1 BAMBI BLVRB TRIM16 IL2RB LEPR PYCARD PRF1 LINC00623 TAX1BP3 IFNG MS4A3 LGALS13 FAM171A1 GYPC CXCL13
TYROBP COMMD3 PRDX2 BET1 SGCE GAS1 FTH1 ZNHIT1 HTRA1 FKBP11 GPR171 CLC PCK2 SLC6A8 CYBA PTGER3 DOK5 POLB ALOX5 COA1 TSPYL5 PPP1R1A AKR1B1 GSTO1 PLBD1
MT1X TMOD1 CXCL5 POLR2I LRRC15 MARCHF8 SF3B5 RARRES1 TOMM34 PRKAR2B COQ8A TNFRSF9 RARRES2 SERPINB9 TNFAIP8 GAS6 CTSW PDE4DIP SERPINB2 IL2RG HLA-DQA1 CEACAM8 GOLT1B DYRK4 ICAM2
STEAP1 PLAU PPP1R3C ASS1 CD48 EOLA2 MAMLD1 CYCS DCK DYNLT1 TRIP6 PIP AREG ASPN SNAI2 GREM1 ALOX5AP ATP5MF TARP HERC5 IL15 KLRK1 CLIC2 KRT10 TP53TG1
MGAM PRTN3 ADI1 RGS10 DSE CD38 NXT1 PNMA8A PDZK1IP1 GFPT2 UBE2E3 TFPI MUC5B MRPS12 CEACAM7 H1-10 DNAJB9 SSR4 TEX30 MFAP3L COL15A1 ZNF423 BPGM HSPA2 RRAGD
FCMR TLR3 KRT16 AKR1C2 KRT5 GMPR MTERF3 TTI2 GIMAP4 ALAS2 CTSG NDUFA3 GPR65 C1R PCK1 PFDN5 MKKS MT1E BTG3 IL18RAP COA3 C1orf174 SLC4A1 ORC5
